Gene list: LJP006 HCC515 24H-palbociclib-3.33
Species: Homo sapiens
Database: Enrichr library LINCS L1000 Chem Pert
Set type: genes differentially expressed after treatment with a drug or compound
Resource: https://clue.io/

Up-regulated or higher (50):
AREG, F12, LIMCH1, IFIT1, IFITM1, RHOQ, ISG20, ARL6IP5, PIP, ALDH3B1, CCN3, ADH1B, AMACR, GUSBP3, FLRT3, PAPSS2, IFI27, ZNF451, IFT57, MYLK, ATM, KCNMA1, IRF9, DEFB1, DUSP10,
PGGHG, ABCC3, TSC22D1, SLC1A1, TFAP2B, GLS, CHI3L1, SFTPB, IFI44, RFC5, H2AC6, ZNF652, PTN, IFI44L, NEFL, FHL1, WIF1, EHD3, ISG15, CFD, DUSP1, SNX11, H2BC5, NRP1, IFIT3

Down-regulated or lower (150):
- ACAT2 (acetyl-CoA acetyltransferase 2)
- ADD3 (adducin 3)
- ANP32E (acidic nuclear phosphoprotein 32 family member E)
- ANPEP (alanyl aminopeptidase, membrane)
- APOBEC3B (apolipoprotein B mRNA editing enzyme catalytic subunit 3B)
- ARL6IP1 (ARL6 interacting reticulophagy regulator 1)
- ASF1B (anti-silencing function 1B histone chaperone)
- ASPM (assembly factor for spindle microtubules)
- ATAD2 (ATPase family AAA domain containing 2)
- AURKA (aurora kinase A)
- AURKB (aurora kinase B)
- BARD1 (BRCA1 associated RING domain 1)
- BIRC5 (baculoviral IAP repeat containing 5)
- BLM (BLM RecQ like helicase)
- BRCA1 (BRCA1 DNA repair associated)
- BUB1 (BUB1 mitotic checkpoint serine/threonine kinase)
- BUB1B (BUB1 mitotic checkpoint serine/threonine kinase B)
- CALR (calreticulin)
- CCNA2 (cyclin A2)
- CCNE2 (cyclin E2)
- CCNF (cyclin F)
- CDC20 (cell division cycle 20)
- CDC25A (cell division cycle 25A)
- CDC6 (cell division cycle 6)
- CDCA3 (cell division cycle associated 3)
- CDCA4 (cell division cycle associated 4)
- CDCA8 (cell division cycle associated 8)
- CDK1 (cyclin dependent kinase 1)
- CDKN2C (cyclin dependent kinase inhibitor 2C)
- CDKN3 (cyclin dependent kinase inhibitor 3)
- CENPA (centromere protein A)
- CENPE (centromere protein E)
- CENPF (centromere protein F)
- CENPN (centromere protein N)
- CENPU (centromere protein U)
- CEP55 (centrosomal protein 55)
- CKS1B (CDC28 protein kinase regulatory subunit 1B)
- CKS2 (CDC28 protein kinase regulatory subunit 2)
- CYCS (cytochrome c, somatic)
- DBF4 (DBF4-CDC7 kinase regulatory subunit)
- DEPDC1 (DEP domain containing 1)
- DLGAP5 (DLG associated protein 5)
- DNAJC9 (DnaJ heat shock protein family (Hsp40) member C9)
- DONSON (DNA replication fork stabilization factor DONSON)
- DTL (denticleless E3 ubiquitin protein ligase adapter)
- DUOX2 (dual oxidase 2)
- E2F8 (E2F transcription factor 8)
- ELOVL2 (ELOVL fatty acid elongase 2)
- ESPL1 (extra spindle pole bodies like 1, separase)
- ESR1 (estrogen receptor 1)
- EXO1 (exonuclease 1)
- EZH2 (enhancer of zeste 2 polycomb repressive complex 2 subunit)
- FABP5 (fatty acid binding protein 5)
- FAM111A (FAM111 trypsin like peptidase A)
- FANCI (FA complementation group I)
- FBXO5 (F-box protein 5)
- FEN1 (flap structure-specific endonuclease 1)
- FGFR3 (fibroblast growth factor receptor 3)
- FOXM1 (forkhead box M1)
- FUS (FUS DNA/RNA binding protein)
- GINS1 (GINS complex subunit 1)
- GINS2 (GINS complex subunit 2)
- GTSE1 (G2 and S-phase expressed 1)
- H2AX (H2A.X variant histone)
- H2AZ1 (H2A.Z variant histone 1)
- H2AZ2 (H2A.Z variant histone 2)
- HJURP (Holliday junction recognition protein)
- HMGB2 (high mobility group box 2)
- HMMR (hyaluronan mediated motility receptor)
- IGFBP2 (insulin like growth factor binding protein 2)
- ITGB1BP1 (integrin subunit beta 1 binding protein 1)
- KIF11 (kinesin family member 11)
- KIF14 (kinesin family member 14)
- KIF15 (kinesin family member 15)
- KIF18B (kinesin family member 18B)
- KIF20A (kinesin family member 20A)
- KIF23 (kinesin family member 23)
- KIF2C (kinesin family member 2C)
- KIF4A (kinesin family member 4A)
- KPNA2 (karyopherin subunit alpha 2)
- LMNB1 (lamin B1)
- MAD2L1 (mitotic arrest deficient 2 like 1)
- MCM10 (minichromosome maintenance 10 replication initiation factor)
- MCM3 (minichromosome maintenance complex component 3)
- MCM4 (minichromosome maintenance complex component 4)
- MCUB (mitochondrial calcium uniporter dominant negative subunit beta)
- MIS18A (MIS18 kinetochore protein A)
- MKI67 (marker of proliferation Ki-67)
- MYBL1 (MYB proto-oncogene like 1)
- MYBL2 (MYB proto-oncogene like 2)
- NCAPD2 (non-SMC condensin I complex subunit D2)
- NCAPG (non-SMC condensin I complex subunit G)
- NCAPG2 (non-SMC condensin II complex subunit G2)
- NCAPH (non-SMC condensin I complex subunit H)
- NDC80 (NDC80 kinetochore complex component)
- NEIL3 (nei like DNA glycosylase 3)
- NEK2 (NIMA related kinase 2)
- NEMP1 (nuclear envelope integral membrane protein 1)
- NSD2 (nuclear receptor binding SET domain protein 2)
- NUCKS1 (nuclear casein kinase and cyclin dependent kinase substrate 1)
- NUSAP1 (nucleolar and spindle associated protein 1)
- OIP5 (Opa interacting protein 5)
- PBK (PDZ binding kinase)
- PCNA (proliferating cell nuclear antigen)
- PLAC8 (placenta associated 8)
- PLK1 (polo like kinase 1)
- PLK4 (polo like kinase 4)
- PRC1 (protein regulator of cytokinesis 1)
- PRIM1 (DNA primase subunit 1)
- PSRC1 (proline and serine rich coiled-coil 1)
- PTTG1 (PTTG1 regulator of sister chromatid separation, securin)
- RACGAP1 (Rac GTPase activating protein 1)
- RAD21 (RAD21 cohesin complex component)
- RAD51 (RAD51 recombinase)
- RAD51AP1 (RAD51 associated protein 1)
- RFC3 (replication factor C subunit 3)
- RFC4 (replication factor C subunit 4)
- RNASEH2A (ribonuclease H2 subunit A)
- RRM1 (ribonucleotide reductase catalytic subunit M1)
- RRM2 (ribonucleotide reductase regulatory subunit M2)
- SERPINA1 (serpin family A member 1)
- SKA1 (spindle and kinetochore associated complex subunit 1)
- SLC16A3 (solute carrier family 16 member 3)
- SLC20A1 (solute carrier family 20 member 1)
- SLC7A5 (solute carrier family 7 member 5)
- SMC2 (structural maintenance of chromosomes 2)
- SMC4 (structural maintenance of chromosomes 4)
- SPAG5 (sperm associated antigen 5)
- SPC25 (SPC25 component of NDC80 kinetochore complex)
- SPINK1 (serine peptidase inhibitor Kazal type 1)
- STMN1 (stathmin 1)
- SUV39H1 (SUV39H1 histone lysine methyltransferase)
- TACC3 (transforming acidic coiled-coil containing protein 3)
- TIMELESS (timeless circadian regulator)
- TK1 (thymidine kinase 1)
- TMPO (thymopoietin)
- TOP2A (DNA topoisomerase II alpha)
- TPX2 (TPX2 microtubule nucleation factor)
- TRA2B (transformer 2 beta homolog)
- TRIP13 (thyroid hormone receptor interactor 13)
- TRMT5 (tRNA methyltransferase 5)
- TROAP (trophinin associated protein)
- TTK (TTK protein kinase)
- TUBB4B (tubulin beta 4B class IVb)
- TYMS (thymidylate synthetase)
- UBE2S (ubiquitin conjugating enzyme E2 S)
- UBR7 (ubiquitin protein ligase E3 component n-recognin 7)
- USP1 (ubiquitin specific peptidase 1)
- YKT6 (YKT6 vesicular SNARE protein)
- ZWINT (ZW10 interacting kinetochore protein)
